# promazine-3833

Organism: Homo sapiens
Source: Harmonizome dataset CMAP Signatures of Differentially Expressed Genes for Small Molecules
Set type: small molecule perturbation
Association: gene-small molecule associations by differential expression of gene following small molecule perturbation
Measurement: gene expression by microarray

Increased expression (97):
ADCY2 AGAP2 ANAPC13 ARC ASPH ATF7 BARX2 BICD1 BMP5 CACNA1I CAMKK2 CAMSAP1 CASP1 CCNP CEND1 CFHR4 CHRNB2 CHST3 COQ8B CPEB3 CRH CSF1 CTNS CUZD1 CYLD
CYTH4 DGKQ DMRT1 EGR1 EPHB2 EPS8L3 ERCC2 EZR FGF13 GAST GK2 GLDC GLRX GOLGA8A H1-3 HECW1 HOXB5 HOXC4 HS3ST1 HTR4 ICOSLG JAK2 KCNIP1 KCNJ5 KLRA1P
LRRC15 MAP2K7 MCAM MCF2L MMP13 MNMIP1 MYL4 NEDD4L NEUROD1 NF1 OR1G1 P2RX1 PAIP2B PAPPA PLA2G1B PSCA PTHLH RBM34 RGS20 RPL7 SCRN3 SDS SELL SETD1B SLC16A4
SLC22A17 SLC45A2 SLC5A5 SLCO4C1 SMYD2 SP1 SPRR2B SRCAP TBKBP1 TBXT TIMP3 TLR5 TMCC2 TMLHE TMOD2 TNFAIP2 TNFRSF17 VPS13A WNT16 XPNPEP2 ZC3H13 ZMIZ2

Decreased expression (99):
ABHD17B, ADAM15, ANKFY1, ANKH, ANP32A-IT1, ATG2A, ATP6V0A4, C8orf44, CASP3, CBL, CBX8, CCNL2, CD80, CD83, CDC42EP1, CHM, CIDEB, CORT, CXADR, DAPK3, DNAH17, DPY19L1P1, DUSP13B, EHMT1, ELSPBP1,
EMID1, ERMAP, FBXO31, FGF4, FKBP10, FUZ, FXYD5, GNA13, GPR143, GPR27, GPT, GSTCD, GTF2I, H3C6, HDAC4, IDI2-AS1, IFNA14, IL1RAPL2, IL22, ITPKB, KLHL28, KLK5, LIME1, MBTPS2, MCOLN1,
METTL16, MTHFS, NFKBIL1, NPIPB3, NPM3, NXPE3, ODF2, OSGIN1, PLCD1, PLEC, PLEKHA1, PLEKHO1, PLEKHO2, PMEL, RAB3A, RSPH14, SCGB2A2, SERPINI1, SH3GLB2, SLC7A2, SLC8B1, SPON2, SPRY2, STRN, SYTL2,
TBC1D19, TCTN2, TMPRSS2, TONSL, TOP6BL, TRAIP, TRIM25, TUBA4B, TYRP1, UBXN6, VIPR1, VPS50, VPS9D1, WDR4, WDR62, WFDC2, ZBTB22, ZDHHC14, ZNF10, ZNF358, ZNF442, ZNF480, ZNF665, ZNF76
